# CPC018 A375 6H-u-0126-10.0

Organism: Homo sapiens
Source: Enrichr library LINCS L1000 Chem Pert
Set type: genes differentially expressed after treatment with a drug or compound
Resource: https://clue.io/

Up-regulated or higher (18):
BABAM2, RELB, CCDC177, LOC440434, AKAP13, ALDH18A1, DCAF11, RTN3, ETV2, DNTTIP2, KLHL35, BTF3P11, NR1H2, HMBS, MPC2, LILRB3, DST, CRYZ

Down-regulated or lower (83):
ABCA5 ABCA6 ACSBG1 ADAM22 ADAMTS7 AKIRIN2-AS1 AKR1B1 AKT1 ALG12 ALX3 AMACR AMFR AOX1 APBB2 APOBR APPBP2 ARHGAP25 ASIC2 ATP11A ATP2B4 ATP2C1 ATP5F1D ATXN10 BCL2L10 BCLAF1
BHLHE40 C2 CALU CAPG CAPN10 CARMIL1 CCL18 CCL5 CCPG1 CD163 CDC14B CDC40 CDK5R1 CDKN2D CEP131 CHMP1B CHMP6 CNPY2 CTNNAL1 DCUN1D4 DDX3X DKK3 DOCK5 EHMT1 EIF2B3
ENDOU ENPP1 EPHA2 EPHA3 FAM149B1 FAM153A FBXO11 FGF5 GFPT2 GTF3C2 H3C8 HLA-DMA HNRNPAB IGFBP6 IL4R JPT2 LAMP5 LINC01565 MBOAT7 NALF1 NIPSNAP1 NNT NPRL2 NUP62 PTPN1
RAB11FIP2 RAI14 RFX5 RUVBL1 SH3BP5 SMNDC1 TCERG1 UBE2C
